OAZ1
Homo sapiens, CM4AI KOLF21J CRISPRi Gene Perturbation Atlas, Harmonizome

Up-regulated genes (191):
AADACL4, ABCA4, ACTL8, ADAD2, AK6, ARTN, ASB11, BPI, C17orf113, C3AR1, C8orf74, CAPN14, CCDC17, CCDC87, CCN3, CCN6, CD2, CD22, CDC25B, CFAP97D2, CHTOP, CIMAP1B, CLDN2, CMC2, CRYAA,
CTXND1, CX3CR1, CYBB, DAO, DDX47, DMRTB1, EFCAB9, ELAVL4, EXOC3L4, EYA4, FABP12, FAM131A, FAM163A, FAM187B, FAM81B, FEM1B, FGD2, FIBIN, FNDC1, FOXN4, FRMPD1, FSCN2, FUNDC2, FXYD4, GALR2,
GBP4, GIPC3, GLT1D1, GOLGA8M, GOLGA8T, GPD1, GRK1, GSC, GYPE, GYS2, H4C12, HAS1, HBE1, HCRTR2, HES5, HMX3, HORMAD1, HSPB1, IFIT1B, IFT57, IL12A, IL16, INHBB, ISL1, ITGA8,
KCNJ14, KIFC2, KLF2, KLHDC10, KLRF1, KNG1, LGR5, LHB, LHFPL7, LHX1, LIX1, LPCAT2, LRRC37A2, LRRC47, LRRC56, LST1, LTB4R2, LY6G5C, LY6L, MAGEA12, MAGEC3, MBIP, MC5R, METTL4, MRPL19,
MTX3, MYH6, MYMK, MYO3B, NCF1, NDUFA7, NEIL2, NKPD1, NLRP12, NLRP6, NPBWR1, NPY2R, NR0B1, NRSN1, NUDT3, OLIG1, OR11A1, OR4D1, OR4M2, OR52N1, OR52N2, OR5H2, OR7D2, OSR2, OTUD6A,
PAFAH1B2, PCDHA3, PCDHB11, PCDHB12, PCDHGB4, PDSS1, PI16, PLG, POLDIP2, POLE3, PON1, PRSS55, PRSS57, PSKH2, RANBP3L, RAP1GAP, RDH8, REP15, RPL3L, SACK1A, SAV1, SCML4, SERPINA12, SERPINE1, SFT2D3,
SKA2, SLC17A3, SLC31A2, SLC4A9, SLC51B, SMCO1, SMIM26, SMIM31, SMIM32, SNAI2, SNTG2, SPATA31E1, SPINT3, SPMIP11, ST6GALNAC4, SV2B, TBC1D21, TBC1D7-LOC100130357, TBXA2R, TCIM, TEKT5, TGOLN2, TMEM236, TMLHE, TNFAIP8L2-SCNM1,
TNS4, TOPBP1, TPPP, TPPP3, TRIM71, TSPAN12, TSSK4, UNC5CL, VAMP2, WT1, XPC, ZKSCAN8, ZNF41, ZNF560, ZP2, ZPLD1
